# LJP006 A375 24H-dasatinib-1.11

Organism: Homo sapiens
Source: Enrichr library LINCS L1000 Chem Pert
Set type: genes differentially expressed after treatment with a drug or compound
Resource: https://clue.io/

Up-regulated or higher (103):
- A2M (alpha-2-macroglobulin)
- AHR (aryl hydrocarbon receptor)
- ALDH3A2 (aldehyde dehydrogenase 3 family member A2)
- BEX4 (brain expressed X-linked 4)
- BST2 (bone marrow stromal cell antigen 2)
- BTBD3 (BTB domain containing 3)
- C14orf132 (chromosome 14 open reading frame 132)
- C1R (complement C1r)
- C1RL (complement C1r subcomponent like)
- C3 (complement C3)
- CAPN3 (calpain 3)
- CEMIP2 (cell migration inducing hyaluronidase 2)
- CFH (complement factor H)
- COL11A1 (collagen type XI alpha 1 chain)
- COL14A1 (collagen type XIV alpha 1 chain)
- COL16A1 (collagen type XVI alpha 1 chain)
- COL21A1 (collagen type XXI alpha 1 chain)
- COL9A3 (collagen type IX alpha 3 chain)
- CRABP1 (cellular retinoic acid binding protein 1)
- CTSA (cathepsin A)
- CTSK (cathepsin K)
- CYFIP2 (cytoplasmic FMR1 interacting protein 2)
- CYP4B1 (cytochrome P450 family 4 subfamily B member 1)
- DDX17 (DEAD-box helicase 17)
- EPHA3 (EPH receptor A3)
- EPHX1 (epoxide hydrolase 1)
- ERBB3 (erb-b2 receptor tyrosine kinase 3)
- FCGBP (Fc gamma binding protein)
- FOXO1 (forkhead box O1)
- GALC (galactosylceramidase)
- GALNT2 (polypeptide N-acetylgalactosaminyltransferase 2)
- GAS1 (growth arrest specific 1)
- GBP2 (guanylate binding protein 2)
- GOLGA8A (golgin A8 family member A)
- GOLGA8H (golgin A8 family member H)
- GPC4 (glypican 4)
- GPM6B (glycoprotein M6B)
- GPR137B (G protein-coupled receptor 137B)
- HLA-DMA (major histocompatibility complex, class II, DM alpha)
- HOXA5 (homeobox A5)
- HTRA1 (HtrA serine peptidase 1)
- IDE (insulin degrading enzyme)
- IFI44L (interferon induced protein 44 like)
- IFI6 (interferon alpha inducible protein 6)
- IFIT1 (interferon induced protein with tetratricopeptide repeats 1)
- IGFBP2 (insulin like growth factor binding protein 2)
- ISG15 (ISG15 ubiquitin like modifier)
- ITGAV (integrin subunit alpha V)
- ITM2C (integral membrane protein 2C)
- LAMA4 (laminin subunit alpha 4)
- LAMB2 (laminin subunit beta 2)
- LAPTM4B (lysosomal protein transmembrane 4 beta)
- LGALS3BP (galectin 3 binding protein)
- LIMCH1 (LIM and calponin homology domains 1)
- LTBP3 (latent transforming growth factor beta binding protein 3)
- MAF (MAF bZIP transcription factor)
- MAN1C1 (mannosidase alpha class 1C member 1)
- MINDY1 (MINDY lysine 48 deubiquitinase 1)
- MOAP1 (modulator of apoptosis 1)
- MTUS1 (microtubule associated scaffold protein 1)
- MVP (major vault protein)
- MX1 (MX dynamin like GTPase 1)
- NEAT1 (nuclear paraspeckle assembly transcript 1)
- NR4A2 (nuclear receptor subfamily 4 group A member 2)
- ORAI3 (ORAI calcium release-activated calcium modulator 3)
- PAPSS2 (3'-phosphoadenosine 5'-phosphosulfate synthase 2)
- PBXIP1 (PBX homeobox interacting protein 1)
- PCOLCE (procollagen C-endopeptidase enhancer)
- PDGFD (platelet derived growth factor D)
- PIK3R1 (phosphoinositide-3-kinase regulatory subunit 1)
- PIR (pirin)
- PLAAT3 (phospholipase A and acyltransferase 3)
- PLAAT4 (phospholipase A and acyltransferase 4)
- PLEKHB1 (pleckstrin homology domain containing B1)
- PLEKHM1 (pleckstrin homology and RUN domain containing M1)
- PPIC (peptidylprolyl isomerase C)
- PRAF2 (PRA1 domain family member 2)
- PRUNE2 (prune homolog 2 with BCH domain)
- PTGS1 (prostaglandin-endoperoxide synthase 1)
- PYCARD (PYD and CARD domain containing)
- RASSF2 (Ras association domain family member 2)
- RHOBTB1 (Rho related BTB domain containing 1)
- RHOV (ras homolog family member V)
- RNASET2 (ribonuclease T2)
- RPS27L (ribosomal protein S27 like)
- SCGB2A1 (secretoglobin family 2A member 1)
- SERPINF1 (serpin family F member 1)
- SLC16A6 (solute carrier family 16 member 6)
- SLC35E2B (solute carrier family 35 member E2B)
- SLC67A1 (solute carrier family 67 member 1)
- ST3GAL5 (ST3 beta-galactoside alpha-2,3-sialyltransferase 5)
- SULT1A1 (sulfotransferase family 1A member 1)
- SULT1A2 (sulfotransferase family 1A member 2)
- TCF25 (TCF25 ribosome quality control complex subunit)
- TIMP3 (TIMP metallopeptidase inhibitor 3)
- TM7SF2 (transmembrane 7 superfamily member 2)
- TPD52L1 (TPD52 like 1)
- TPP1 (tripeptidyl peptidase 1)
- TRIM2 (tripartite motif containing 2)
- TYRP1 (tyrosinase related protein 1)
- WIPI1 (WD repeat domain, phosphoinositide interacting 1)
- ZCCHC24 (zinc finger CCHC-type containing 24)
- ZIC1 (Zic family zinc finger 1)

Down-regulated or lower (123):
- RRM2 (ribonucleotide reductase regulatory subunit M2)
- GINS2 (GINS complex subunit 2)
- CENPU (centromere protein U)
- TSPAN5 (tetraspanin 5)
- EIF4E (eukaryotic translation initiation factor 4E)
- RFC2 (replication factor C subunit 2)
- DHRS2 (dehydrogenase/reductase 2)
- CEP55 (centrosomal protein 55)
- CAV2 (caveolin 2)
- MCM4 (minichromosome maintenance complex component 4)
- TTK (TTK protein kinase)
- TEX10 (testis expressed 10)
- PAWR (pro-apoptotic WT1 regulator)
- CDC25A (cell division cycle 25A)
- CD24 (CD24 molecule)
- FEN1 (flap structure-specific endonuclease 1)
- MMP1 (matrix metallopeptidase 1)
- TRIP13 (thyroid hormone receptor interactor 13)
- RAD51AP1 (RAD51 associated protein 1)
- TK1 (thymidine kinase 1)
- CCNA2 (cyclin A2)
- FABP5 (fatty acid binding protein 5)
- H2BC8 (H2B clustered histone 8)
- KRT6A (keratin 6A)
- MAD2L1 (mitotic arrest deficient 2 like 1)
- AURKB (aurora kinase B)
- CCNF (cyclin F)
- CCN1 (cellular communication network factor 1)
- SLC38A1 (solute carrier family 38 member 1)
- PBK (PDZ binding kinase)
- NEK2 (NIMA related kinase 2)
- EMP1 (epithelial membrane protein 1)
- LRIF1 (ligand dependent nuclear receptor interacting factor 1)
- S100A9 (S100 calcium binding protein A9)
- GALNT14 (polypeptide N-acetylgalactosaminyltransferase 14)
- SNRPB (small nuclear ribonucleoprotein polypeptides B and B1)
- ODC1 (ornithine decarboxylase 1)
- FOSL1 (FOS like 1, AP-1 transcription factor subunit)
- CSTA (cystatin A)
- CDK1 (cyclin dependent kinase 1)
- NUSAP1 (nucleolar and spindle associated protein 1)
- CTNNAL1 (catenin alpha like 1)
- S100A8 (S100 calcium binding protein A8)
- DKK1 (dickkopf Wnt signaling pathway inhibitor 1)
- RAD51C (RAD51 paralog C)
- LCP1 (lymphocyte cytosolic protein 1)
- TM4SF1 (transmembrane 4 L six family member 1)
- GATA3 (GATA binding protein 3)
- LMNB1 (lamin B1)
- MCM10 (minichromosome maintenance 10 replication initiation factor)
- TPM1 (tropomyosin 1)
- PDGFA (platelet derived growth factor subunit A)
- PKP1 (plakophilin 1)
- BUB1B (BUB1 mitotic checkpoint serine/threonine kinase B)
- LTF (lactotransferrin)
- AK4 (adenylate kinase 4)
- TMSB15A (thymosin beta 15A)
- BASP1 (brain abundant membrane attached signal protein 1)
- BMAL2 (basic helix-loop-helix ARNT like 2)
- KLHL7 (kelch like family member 7)
- CCNE2 (cyclin E2)
- SPRR3 (small proline rich protein 3)
- GINS1 (GINS complex subunit 1)
- CKS2 (CDC28 protein kinase regulatory subunit 2)
- SRGN (serglycin)
- MEX3D (mex-3 RNA binding family member D)
- MYBL2 (MYB proto-oncogene like 2)
- CDKN3 (cyclin dependent kinase inhibitor 3)
- TMEM158 (transmembrane protein 158)
- FHL1 (four and a half LIM domains 1)
- SERPINB5 (serpin family B member 5)
- CENPA (centromere protein A)
- MICAL2 (microtubule associated monooxygenase, calponin and LIM domain containing 2)
- TNFAIP8 (TNF alpha induced protein 8)
- USP6NL (USP6 N-terminal like)
- KRT17 (keratin 17)
- DSP (desmoplakin)
- RFC5 (replication factor C subunit 5)
- G0S2 (G0/G1 switch 2)
- GMNN (geminin DNA replication inhibitor)
- DLGAP5 (DLG associated protein 5)
- C6orf62 (chromosome 6 open reading frame 62)
- HOXC6 (homeobox C6)
- KIF15 (kinesin family member 15)
- MNDA (myeloid cell nuclear differentiation antigen)
- HMGA2 (high mobility group AT-hook 2)
- KIF23 (kinesin family member 23)
- GABRP (gamma-aminobutyric acid type A receptor subunit pi)
- TIPIN (TIMELESS interacting protein)
- MS4A1 (membrane spanning 4-domains A1)
- JUN (Jun proto-oncogene, AP-1 transcription factor subunit)
- HMGB2 (high mobility group box 2)
- CDC6 (cell division cycle 6)
- AMIGO2 (adhesion molecule with Ig like domain 2)
- MOK (MOK protein kinase)
- CRYBG1 (crystallin beta-gamma domain containing 1)
- HJURP (Holliday junction recognition protein)
- HILPDA (hypoxia inducible lipid droplet associated)
- ECT2 (epithelial cell transforming 2)
- PDSS1 (decaprenyl diphosphate synthase subunit 1)
- OIP5 (Opa interacting protein 5)
- FABP4 (fatty acid binding protein 4)
- ANXA1 (annexin A1)
- SPC25 (SPC25 component of NDC80 kinetochore complex)
- KRT5 (keratin 5)
- AURKA (aurora kinase A)
- DSG3 (desmoglein 3)
- KIF20A (kinesin family member 20A)
- BIRC5 (baculoviral IAP repeat containing 5)
- GLIPR1 (GLI pathogenesis related 1)
- MYBL1 (MYB proto-oncogene like 1)
- PLAC8 (placenta associated 8)
- RANBP1 (RAN binding protein 1)
- DTL (denticleless E3 ubiquitin protein ligase adapter)
- TFF1 (trefoil factor 1)
- IGHM (immunoglobulin heavy constant mu)
- POLE2 (DNA polymerase epsilon 2, accessory subunit)
- RGS2 (regulator of G protein signaling 2)
- NCAPG (non-SMC condensin I complex subunit G)
- CREB1 (cAMP responsive element binding protein 1)
- TMPO (thymopoietin)
- S100A2 (S100 calcium binding protein A2)
- CDC45 (cell division cycle 45)
